Gene set: GSE122067_2_v_0_mtch2_mouse
Species: Mus musculus (genes given as human orthologs)
Database: Harmonizome dataset RummaGEO Gene Perturbation Signatures
Description: af strain background c57bl/6 developmental stage e3.5 /variation wild type epiblast post implantation like cells (epilcs) vs cre af strain background c57bl/6 developmental stage e3.5 /variation mtch2 ko epiblast post implantation like cells (epilcs) (RummaGEO, )
Study: GSE122067
Link: https://rummageo.com/term-search?q=GSE122067
Set type: gene perturbation
Association: gene-gene perturbation associations by differential expression of genes across RNA-seq samples from NCBI GEO
Measurement: gene expression by RNA-seq

Increased expression (79):
- SNX1 (sorting nexin 1)
- EDC4 (enhancer of mRNA decapping 4)
- FZD6 (frizzled class receptor 6)
- RELL1 (RELT like 1)
- GPN3 (GPN-loop GTPase 3)
- MTARC2 (mitochondrial amidoxime reducing component 2)
- NPTN (neuroplastin)
- SACK1H (scaffolding CK1 anchoring protein H)
- GABPB2 (GA binding protein transcription factor subunit beta 2)
- B3GNT2 (UDP-GlcNAc:betaGal beta-1,3-N-acetylglucosaminyltransferase 2)
- VPS13D (vacuolar protein sorting 13 homolog D)
- GIT2 (GIT ArfGAP 2)
- PLA1A (phospholipase A1 member A)
- CACNA1A (calcium voltage-gated channel subunit alpha1 A)
- FAM124A (family with sequence similarity 124 member A)
- CDH4 (cadherin 4)
- CMTM3 (CKLF like MARVEL transmembrane domain containing 3)
- DCTN1 (dynactin subunit 1)
- MOB3C (MOB kinase activator 3C)
- TNFRSF8 (TNF receptor superfamily member 8)
- CD80 (CD80 molecule)
- PLA2G4E (phospholipase A2 group IVE)
- PROS1 (protein S)
- IL6R (interleukin 6 receptor)
- ACAP1 (ArfGAP with coiled-coil, ankyrin repeat and PH domains 1)
- ZC3HAV1 (zinc finger CCCH-type containing, antiviral 1)
- GJB5 (gap junction protein beta 5)
- ATP6V1C1 (ATPase H+ transporting V1 subunit C1)
- AQP8 (aquaporin 8)
- IKBKB (inhibitor of nuclear factor kappa B kinase subunit beta)
- SOX7 (SRY-box transcription factor 7)
- STAT5A (signal transducer and activator of transcription 5A)
- SATB2 (SATB homeobox 2)
- SH3TC2 (SH3 domain and tetratricopeptide repeats 2)
- ADRB3 (adrenoceptor beta 3)
- HOOK2 (hook microtubule tethering protein 2)
- SPNS1 (SPNS lysolipid transporter 1, lysophospholipid)
- FRMD4A (FERM domain containing 4A)
- CD38 (CD38 molecule)
- ASS1 (argininosuccinate synthase 1)
- SLC1A1 (solute carrier family 1 member 1)
- MRGPRD (MAS related GPR family member D)
- HES1 (hes family bHLH transcription factor 1)
- DEGS1 (delta 4-desaturase, sphingolipid 1)
- RIPK3 (receptor interacting serine/threonine kinase 3)
- ATG13 (autophagy related 13)
- SGSM3 (small G protein signaling modulator 3)
- SMARCA2 (SWI/SNF related BAF chromatin remodeling complex subunit ATPase 2)
- NDRG1 (N-myc downstream regulated 1)
- ZFP28 (ZFP28 zinc finger protein)
- FAM81A (family with sequence similarity 81 member A)
- C22orf15 (chromosome 22 open reading frame 15)
- EPC1 (enhancer of polycomb 1)
- SQSTM1 (sequestosome 1)
- PLCB4 (phospholipase C beta 4)
- LRRC28 (leucine rich repeat containing 28)
- P2RY2 (purinergic receptor P2Y2)
- SLC4A2 (solute carrier family 4 member 2)
- PGAP6 (post-GPI attachment to proteins 6)
- CENPT (centromere protein T)
- VPS11 (VPS11 core subunit of CORVET and HOPS complexes)
- RNF185 (ring finger protein 185)
- AEN (apoptosis enhancing nuclease)
- HACL2 (2-hydroxyacyl-CoA lyase 2)
- MCM3AP (minichromosome maintenance complex component 3 associated protein)
- PLCE1 (phospholipase C epsilon 1)
- TRIM66 (tripartite motif containing 66)
- CANT1 (calcium activated nucleotidase 1)
- SMAD7 (SMAD family member 7)
- MLANA (melan-A)
- B4GALNT2 (beta-1,4-N-acetyl-galactosaminyltransferase 2 (SID blood group))
- ATF5 (activating transcription factor 5)
- NGFR (nerve growth factor receptor)
- PTGS2 (prostaglandin-endoperoxide synthase 2)
- ANGEL2 (angel homolog 2)
- DPP7 (dipeptidyl peptidase 7)
- SMCR8 (SMCR8-C9orf72 complex subunit)
- CHMP4C (charged multivesicular body protein 4C)
- CNDP2 (carnosine dipeptidase 2)

Decreased expression (106):
TXNRD1 MYB WDR31 CXCL12 CADM1 VAV2 GLT1D1 GRIN2B SH2D5 GRIK5 ANKRD50 PFKL SLC1A3 STXBP1 SVIP MYH10 ZMYND8 SPTB MYL9 SEMA3E ARHGAP33 SERF1B CEP164 RRAS NIPSNAP1
CD276 SANBR L2HGDH LRP2 SRF SKIL WASF3 CNN1 HES6 GALK1 BMERB1 FLNA IGFBP5 RCN3 VCL CNN2 POU6F1 PREX1 LRP4 MTRES1 TPM2 ZYX CNIH1 GABRB3 DZIP1L
ARL4C BAIAP2L1 PACSIN3 OAZ2 TPM4 PRELID3A LTBP1 RAPGEF5 SESTD1 USP14 TXNDC5 PHYKPL SEPTIN6 ZNF687 KBTBD2 WDR86 MTCH2 UBE2K FAM220A PLEKHG2 SAXO6 PLS3 IQCC NUDT14 USP25
MTAP ESRP1 MAP7D1 ATCAY NEXN NPHP3 AIFM3 NECAB3 ABRACL AGFG2 DOC2A PRDX5 NT5C3A HIF3A ALDH7A1 PLA2G10 LPCAT4 SLAIN1 TLCD3B STXBP5 PDE3B ATAD1 PBX1 PRKAR2B ANKRD27
MLXIP OAT RND2 AASDH SMCHD1 OGFRL1
